Organism: Homo sapiens
Source: Harmonizome dataset NIBR DRUG-seq U2OS MoA Box Gene Expression Profiles
Set type: drug perturbation
Association: gene-drug perturbation associations by differential expression of gene following drug perturbation
Measurement: gene expression by RNA-seq

Increased expression (119):
- HSPA1A (heat shock protein family A (Hsp70) member 1A)
- HSP90AB1 (heat shock protein 90 alpha family class B member 1)
- MS4A15 (membrane spanning 4-domains A15)
- KRT4 (keratin 4)
- CRYAB (crystallin alpha B)
- TNNI1 (troponin I1, slow skeletal type)
- SNAPC1 (small nuclear RNA activating complex polypeptide 1)
- HSPA8 (heat shock protein family A (Hsp70) member 8)
- MYL4 (myosin light chain 4)
- CLU (clusterin)
- ABCB5 (ATP binding cassette subfamily B member 5)
- PRDX1 (peroxiredoxin 1)
- HSP90AA1 (heat shock protein 90 alpha family class A member 1)
- CALHM4 (calcium homeostasis modulator family member 4)
- CTSL (cathepsin L)
- HBA2 (hemoglobin subunit alpha 2)
- LOXL4 (lysyl oxidase like 4)
- CCND2 (cyclin D2)
- MYL1 (myosin light chain 1)
- DNAJA1 (DnaJ heat shock protein family (Hsp40) member A1)
- PLOD1 (procollagen-lysine,2-oxoglutarate 5-dioxygenase 1)
- PCBD1 (pterin-4 alpha-carbinolamine dehydratase 1)
- CXCL14 (C-X-C motif chemokine ligand 14)
- AHSA1 (activator of HSP90 ATPase activity 1)
- RPS4X (ribosomal protein S4 X-linked)
- FGD3 (FYVE, RhoGEF and PH domain containing 3)
- SEC14L5 (SEC14 like lipid binding 5)
- SOD1 (superoxide dismutase 1)
- RPL13A (ribosomal protein L13a)
- EEF1D (eukaryotic translation elongation factor 1 delta)
- IGFBP5 (insulin like growth factor binding protein 5)
- CLIC5 (CLIC family member 5)
- RPL3 (ribosomal protein L3)
- HSPB1 (heat shock protein family B (small) member 1)
- IP6K2 (inositol hexakisphosphate kinase 2)
- SELENOP (selenoprotein P)
- PRDX5 (peroxiredoxin 5)
- SCNN1A (sodium channel epithelial 1 subunit alpha)
- RPS3 (ribosomal protein S3)
- S100A4 (S100 calcium binding protein A4)
- KRT18 (keratin 18)
- CPNE1 (copine 1)
- RPL19 (ribosomal protein L19)
- MAGED2 (MAGE family member D2)
- TGM1 (transglutaminase 1)
- EIF3K (eukaryotic translation initiation factor 3 subunit K)
- NOP53 (NOP53 ribosome biogenesis factor)
- RPS11 (ribosomal protein S11)
- GAB2 (GRB2 associated binding protein 2)
- HSPH1 (heat shock protein family H (Hsp110) member 1)
- NPC2 (NPC intracellular cholesterol transporter 2)
- YIPF3 (Yip1 domain family member 3)
- TNNT2 (troponin T2, cardiac type)
- ALPP (alkaline phosphatase, placental)
- SOSTDC1 (sclerostin domain containing 1)
- RPS9 (ribosomal protein S9)
- CCL26 (C-C motif chemokine ligand 26)
- TMEM130 (transmembrane protein 130)
- RFK (riboflavin kinase)
- PTRHD1 (peptidyl-tRNA hydrolase domain containing 1)
- HSBP1 (heat shock factor binding protein 1)
- SCARF1 (scavenger receptor class F member 1)
- FTH1 (ferritin heavy chain 1)
- ID3 (inhibitor of DNA binding 3)
- RPL30 (ribosomal protein L30)
- AZIN2 (antizyme inhibitor 2)
- UBB (ubiquitin B)
- TPT1 (tumor protein, translationally-controlled 1)
- RPL32 (ribosomal protein L32)
- PLAC8 (placenta associated 8)
- ENC1 (ectodermal-neural cortex 1)
- HNRNPC (heterogeneous nuclear ribonucleoprotein C)
- NBEAL1 (neurobeachin like 1)
- FTL (ferritin light chain)
- PLLP (plasmolipin)
- PFDN5 (prefoldin subunit 5)
- RPLP2 (ribosomal protein lateral stalk subunit P2)
- TRO (trophinin)
- LY6D (lymphocyte antigen 6 family member D)
- MEIG1 (meiosis/spermiogenesis associated 1)
- CDKN1C (cyclin dependent kinase inhibitor 1C)
- CCT3 (chaperonin containing TCP1 subunit 3)
- RPL10A (ribosomal protein L10a)
- ERGIC3 (ERGIC and golgi 3)
- RPS8 (ribosomal protein S8)
- RACK1 (receptor for activated C kinase 1)
- COL3A1 (collagen type III alpha 1 chain)
- MXD4 (MAX dimerization protein 4)
- ZCCHC24 (zinc finger CCHC-type containing 24)
- TM4SF1 (transmembrane 4 L six family member 1)
- VAMP1 (vesicle associated membrane protein 1)
- RPS16 (ribosomal protein S16)
- LTB (lymphotoxin beta)
- CCL2 (C-C motif chemokine ligand 2)
- ANAPC16 (anaphase promoting complex subunit 16)
- RPS10 (ribosomal protein S10)
- MARK4 (microtubule affinity regulating kinase 4)
- RPL12 (ribosomal protein L12)
- JUP (junction plakoglobin)
- SHBG (sex hormone binding globulin)
- PNRC1 (proline rich nuclear receptor coactivator 1)
- SERPINH1 (serpin family H member 1)
- CDKL3 (cyclin dependent kinase like 3)
- UXT (ubiquitously expressed prefoldin like chaperone)
- NDRG1 (N-myc downstream regulated 1)
- LIMS2 (LIM zinc finger domain containing 2)
- SLC17A5 (solute carrier family 17 member 5)
- CDH8 (cadherin 8)
- CMBL (carboxymethylenebutenolidase homolog)
- TOGARAM2 (TOG array regulator of axonemal microtubules 2)
- PTTG1 (PTTG1 regulator of sister chromatid separation, securin)
- HSPD1 (heat shock protein family D (Hsp60) member 1)
- GSN (gelsolin)
- MOB3B (MOB kinase activator 3B)
- KRT8 (keratin 8)
- NOTCH1 (notch receptor 1)
- RPS18 (ribosomal protein S18)
- PTEN (phosphatase and tensin homolog)
- CALCOCO1 (calcium binding and coiled-coil domain 1)

Decreased expression (212):
RRM2, JPT1, TGM2, CCNE1, SERPINE1, BOP1, PMEPA1, NF2, SDF2L1, CDC45, UPP1, MRPL14, GINS2, CENPM, KRT75, DCBLD2, TCF19, MTLN, AP1M2, MCM3, CNN1, KRTAP2-3, CDC6, ATP5MC1, MYBL2,
DNAJC9, FANCA, REXO2, DTYMK, CDCA4, COTL1, NDUFAF8, MCM7, FIBCD1, DCTPP1, SIVA1, FOXD1, TOMM5, RFC5, SLC25A21, RUSC1, E2F1, CDCA5, EIF4A3, SCO2, CEBPG, SH3D19, TSPAN5, EIF4EBP1, PKMYT1,
MCM5, PSMG3, IER3, ANP32E, GLS2, PDXK, CENPX, ANAPC5, PAXX, MTHFD1, RECQL4, TUBB4B, ATOX1, DENR, DTL, POP7, DHRS2, NXT1, RANBP1, FEN1, SLC25A37, KRT34, HAPLN3, SLC25A15, TACC1,
NME1, CLSPN, LSM7, TUBG1, CATSPER1, HNRNPAB, RAD51, PPIF, SMC1A, GMPPB, MELK, CDK2, SNX5, EXOSC2, TRIP13, METTL22, CMSS1, NTMT1, SRSF2, FHOD1, ITGAE, MCM6, TPI1, LRR1, BDH1,
ANAPC11, FHL2, HNRNPD, SPHK1, PSMD8, MCM4, TIMM13, PSMC3, COL16A1, IPO4, BOLA2B, POLE, TGFBI, TLNRD1, EIF6, GADD45B, MEA1, MAD2L2, SNU13, GALE, KRT80, SFXN2, ZNF749, SLC29A1, TFDP1,
SIGMAR1, PAQR4, KRT10, MICAL2, CENPO, FARSA, UQCC3, CYCS, NUP62, EHBP1, SFXN5, CCDC85B, RRP36, TLCD3A, FUS, PRIM1, NOP16, CFAP58, DNAJC5, SRD5A1, CSTB, FAM50A, NCAPH2, MTFP1, SNRPB,
GRPEL2, AMIGO2, LRRC59, SCX, PFDN1, DNLZ, RAD54L, CDC42EP1, BMS1, POLA2, SMCO4, SRMS, ANXA10, WDR76, KPNB1, LAGE3, DNMT1, CDK4, SLC35B2, NCF2, NR6A1, KCNJ3, MRM2, JPT2, TRA2B,
MRPL23, RBM14-RBM4, TCF15, DYNLT1, HOXC9, TXNL4A, MKS1, CD151, BRD1, CLIC1, PAICS, CDC25A, TRAP1, MRTO4, COL1A1, RTN4R, C1orf35, MBLAC1, PRELID1, POP5, AFG3L2, L2HGDH, PRPF19, DSN1, TTL,
CISD3, RSAD1, KCNMA1, LBHD1, SKA1, ENDOG, POLD2, EBNA1BP2, IFRD2, TSEN54, WDR4, CISD1

Gene list: AA-62-JP26_1uM
Dose=1uM, (7R)-2-amino-7-[4-fluoro-2-(2-methoxy-1,3-thiazol-4-yl)phenyl]-4-methyl-7,8-dihydro-6H-pyrido[4,3-d]pyrimidin-5-one, Heat Shock Protein 90 (hsp90) Inhibitors targeting HSP90AA1 (Novartis, 57462510)
Link: https://pubchem.ncbi.nlm.nih.gov/compound/57462510
